CPC006 MCF7 24H-cjd-fun-4-2-10.0
Homo sapiens, Enrichr library LINCS L1000 Chem Pert

Set type: genes differentially expressed after treatment with a drug or compound
Resource: https://clue.io/

Up-regulated or higher (21):
- ASF1B (anti-silencing function 1B histone chaperone)
- TDRD3 (tudor domain containing 3)
- INF2 (inverted formin 2)
- DGCR6L (DiGeorge syndrome critical region gene 6 like)
- CHAC1 (ChaC glutathione specific gamma-glutamylcyclotransferase 1)
- MAPKBP1 (mitogen-activated protein kinase binding protein 1)
- UBQLN2 (ubiquilin 2)
- SH3BP5 (SH3 domain binding protein 5)
- CTNNAL1 (catenin alpha like 1)
- ADH5 (alcohol dehydrogenase 5 (class III), chi polypeptide)
- OTUB1 (OTU deubiquitinase, ubiquitin aldehyde binding 1)
- PARM1 (prostate androgen-regulated mucin-like protein 1)
- APOE (apolipoprotein E)
- BID (BH3 interacting domain death agonist)
- DDB2 (damage specific DNA binding protein 2)
- PNP (purine nucleoside phosphorylase)
- FOXM1 (forkhead box M1)
- PGM5 (phosphoglucomutase 5)
- DUSP22 (dual specificity phosphatase 22)
- GDF10 (growth differentiation factor 10)
- CCDC177 (coiled-coil domain containing 177)

Down-regulated or lower (51):
ABCD1 ACTA1 ACTB ADAM5 ALOX12 ANKLE2 ARAP3 ARHGAP15 ARMC8 ASB1 BCL6 BRAP CD47 CDKL5 CES3 CNIH1 COL4A6 COL5A1 CYP2D6 DAXX DEGS1 DNPH1 DPY19L2P2 DUSP3 ELOC
FGFR2 FRAT2 FXYD3 GABRG2 GFI1B GK GORASP2 GPATCH3 GPM6A GPX7 GTF2H2B GUCY1A2 H2BC5 HNRNPL HROB KNOP1 LSR MYL9 NENF PAFAH1B3 PRUNE1 PSME2 STAT5B TFDP1 UBE3C
WASF3
